Organism: Homo sapiens
Source: Harmonizome dataset LINCS L1000 CMAP Signatures of Differentially Expressed Genes for Small Molecules
Set type: small molecule perturbation
Association: gene-small molecule associations by differential expression of gene following small molecule perturbation
Measurement: gene expression by L1000 assay

Increased expression (76):
1060P11.3, ARG2, ARHGAP29, ASNS, ATF4, AZGP1, BLNK, CCNG2, CD40, CDC42EP3, CEBPG, CEMIP, CHIC2, DCN, DDIT3, DIPK1A, DNAJB1, DNAJB9, DUSP14, EDNRA, EIF2AK3, EMX2, FBXL12, FILIP1L, GADD45A,
GALNT3, GARS1, GDF15, GFPT1, GPNMB, GPR137B, H2BC8, HEATR1, HECA, HERPUD1, IGF2BP3, IGFBP5, IGHD, IGHM, IGKV1-5, IGKV4-1, IGLV2-23, KRT23, LARP6, LGALS4, LPAR6, LYZ, MAFF, MAGEA3, MAGEA6,
MT1E, MT1F, MT1G, NIBAN1, NLRP2, NUPR1, OSBPL10, PCK2, PDGFRA, PDZRN3, POU2AF1, PRR15L, PTPRO, SCNN1A, SEL1L3, SLC38A1, SOX9, SPINT1, TMEM176B, TRIB3, TSC22D3, TUFT1, VEGFA, VNN1, WARS1,
XBP1

Decreased expression (25):
- CDH2 (cadherin 2)
- CRIP1 (cysteine rich protein 1)
- CYP1A1 (cytochrome P450 family 1 subfamily A member 1)
- CYP1B1 (cytochrome P450 family 1 subfamily B member 1)
- CYTL1 (cytokine like 1)
- DNAJC12 (DnaJ heat shock protein family (Hsp40) member C12)
- FABP5 (fatty acid binding protein 5)
- FBXO11 (F-box protein 11)
- G3BP1 (G3BP stress granule assembly factor 1)
- KIF14 (kinesin family member 14)
- LAPTM4B (lysosomal protein transmembrane 4 beta)
- MAFB (MAF bZIP transcription factor B)
- MARCKSL1 (MARCKS like 1)
- MRPS16 (mitochondrial ribosomal protein S16)
- NTS (neurotensin)
- PLP1 (proteolipid protein 1)
- RBP1 (retinol binding protein 1)
- RPS5 (ribosomal protein S5)
- S100A2 (S100 calcium binding protein A2)
- SLC26A2 (solute carrier family 26 member 2)
- SYBU (syntabulin)
- TCN1 (transcobalamin 1)
- TIPARP (TCDD inducible poly(ADP-ribose) polymerase)
- TNC (tenascin C)
- TSPAN7 (tetraspanin 7)

Set: BRD-K28296557_Akt inhibitor IV_HCC15_6.0_h_10.0_um
